Organism: Homo sapiens
Source: Harmonizome dataset Tahoe Therapeutics Tahoe 100M Perturbation Atlas
Set type: drug perturbation
Association: gene-drug perturbation associations by differential expression of gene following drug perturbation
Measurement: gene expression by RNA-seq

Increased expression (100):
- MYH9 (myosin heavy chain 9)
- NAMPT (nicotinamide phosphoribosyltransferase)
- SOD2 (superoxide dismutase 2)
- AKAP12 (A-kinase anchoring protein 12)
- PLOD2 (procollagen-lysine,2-oxoglutarate 5-dioxygenase 2)
- PABPC1 (poly(A) binding protein cytoplasmic 1)
- SFTPA2 (surfactant protein A2)
- STC1 (stanniocalcin 1)
- AHNAK (AHNAK nucleoprotein)
- SPTBN1 (spectrin beta, non-erythrocytic 1)
- ADM (adrenomedullin)
- MSN (moesin)
- GBE1 (1,4-alpha-glucan branching enzyme 1)
- HSP90AB1 (heat shock protein 90 alpha family class B member 1)
- TRIO (trio Rho guanine nucleotide exchange factor)
- OGA (O-GlcNAcase)
- IGFN1 (immunoglobulin like and fibronectin type III domain containing 1)
- TMSB4X (thymosin beta 4 X-linked)
- ITGB1 (integrin subunit beta 1)
- NAV2 (neuron navigator 2)
- TOP2A (DNA topoisomerase II alpha)
- HERC4 (HECT and RLD domain containing E3 ubiquitin protein ligase 4)
- CEP250 (centrosomal protein 250)
- SDC4 (syndecan 4)
- DST (dystonin)
- BASP1 (brain abundant membrane attached signal protein 1)
- SRRM2 (serine/arginine repetitive matrix 2)
- PRELID2 (PRELI domain containing 2)
- VIM (vimentin)
- MACF1 (microtubule actin crosslinking factor 1)
- HIF1A (hypoxia inducible factor 1 subunit alpha)
- ANLN (anillin, actin binding protein)
- CENPF (centromere protein F)
- ARL6IP1 (ARL6 interacting reticulophagy regulator 1)
- SPTAN1 (spectrin alpha, non-erythrocytic 1)
- CUL4B (cullin 4B)
- KCNMA1 (potassium calcium-activated channel subfamily M alpha 1)
- DSCAM (DS cell adhesion molecule)
- HIVEP2 (HIVEP zinc finger 2)
- ZBTB38 (zinc finger and BTB domain containing 38)
- ARRDC3 (arrestin domain containing 3)
- DIAPH3 (diaphanous related formin 3)
- EEF2 (eukaryotic translation elongation factor 2)
- ERRFI1 (ERBB receptor feedback inhibitor 1)
- MXI1 (MAX interactor 1, dimerization protein)
- BNIP3 (BCL2 interacting protein 3)
- PGK1 (phosphoglycerate kinase 1)
- EIF1 (eukaryotic translation initiation factor 1)
- NPM1 (nucleophosmin 1)
- APP (amyloid beta precursor protein)
- FBXO32 (F-box protein 32)
- DYNC1H1 (dynein cytoplasmic 1 heavy chain 1)
- JMJD1C (jumonji domain containing 1C)
- TENT5A (terminal nucleotidyltransferase 5A)
- HNRNPA2B1 (heterogeneous nuclear ribonucleoprotein A2/B1)
- BACE2 (beta-secretase 2)
- OPTN (optineurin)
- SYNE2 (spectrin repeat containing nuclear envelope protein 2)
- KIF4A (kinesin family member 4A)
- ABCA1 (ATP binding cassette subfamily A member 1)
- DUSP5 (dual specificity phosphatase 5)
- CALM2 (calmodulin 2)
- XRN1 (5'-3' exoribonuclease 1)
- SQSTM1 (sequestosome 1)
- ATP2B1 (ATPase plasma membrane Ca2+ transporting 1)
- CALR (calreticulin)
- KDM3A (lysine demethylase 3A)
- SERINC1 (serine incorporator 1)
- NIPBL (NIPBL cohesin loading factor)
- PTMA (prothymosin alpha)
- ANKRD36 (ankyrin repeat domain 36)
- RPL7A (ribosomal protein L7a)
- HSP90B1 (heat shock protein 90 beta family member 1)
- ELL2 (elongation factor for RNA polymerase II 2)
- PPP1R15A (protein phosphatase 1 regulatory subunit 15A)
- PJA2 (praja ring finger ubiquitin ligase 2)
- YWHAZ (tyrosine 3-monooxygenase/tryptophan 5-monooxygenase activation protein zeta)
- IGF2R (insulin like growth factor 2 receptor)
- ANKHD1 (ankyrin repeat and KH domain containing 1)
- TPM3 (tropomyosin 3)
- HDAC9 (histone deacetylase 9)
- MKI67 (marker of proliferation Ki-67)
- EZR (ezrin)
- ESYT2 (extended synaptotagmin 2)
- SWAP70 (switching B cell complex subunit SWAP70)
- PRRC2C (proline rich coiled-coil 2C)
- CAP1 (cyclase associated actin cytoskeleton regulatory protein 1)
- YWHAE (tyrosine 3-monooxygenase/tryptophan 5-monooxygenase activation protein epsilon)
- DSPP (dentin sialophosphoprotein)
- IFIT3 (interferon induced protein with tetratricopeptide repeats 3)
- HNRNPA1 (heterogeneous nuclear ribonucleoprotein A1)
- POLR2A (RNA polymerase II subunit A)
- APLP2 (amyloid beta precursor like protein 2)
- MCL1 (MCL1 apoptosis regulator, BCL2 family member)
- OSBPL8 (oxysterol binding protein like 8)
- IER2 (immediate early response 2)
- CPNE1 (copine 1)
- RNF213 (ring finger protein 213)
- CSNK1A1 (casein kinase 1 alpha 1)
- PRKCSH (PRKCSH beta subunit of glucosidase II)

Decreased expression (100):
- FRMD4A (FERM domain containing 4A)
- FTH1 (ferritin heavy chain 1)
- GAPDH (glyceraldehyde-3-phosphate dehydrogenase)
- BICC1 (BicC family RNA binding protein 1)
- CADM1 (cell adhesion molecule 1)
- VCL (vinculin)
- IQCJ-SCHIP1 (IQCJ-SCHIP1 readthrough)
- ZSWIM6 (zinc finger SWIM-type containing 6)
- FTL (ferritin light chain)
- QKI (QKI, KH domain containing RNA binding)
- EXT1 (exostosin glycosyltransferase 1)
- UBE2E2 (ubiquitin conjugating enzyme E2 E2)
- CTSD (cathepsin D)
- IGFBP3 (insulin like growth factor binding protein 3)
- IL1RAPL1 (interleukin 1 receptor accessory protein like 1)
- ERO1A (endoplasmic reticulum oxidoreductase 1 alpha)
- RPS6 (ribosomal protein S6)
- TAPBP (TAP binding protein)
- TSC22D2 (TSC22 domain family member 2)
- NAV1 (neuron navigator 1)
- LGALS3BP (galectin 3 binding protein)
- RAB7A (RAB7A, member RAS oncogene family)
- KMT2E (lysine methyltransferase 2E (inactive))
- EDIL3 (EGF like and discoidin domains 3)
- HMGA1 (high mobility group AT-hook 1)
- PTPN12 (protein tyrosine phosphatase non-receptor type 12)
- RBMS3 (RNA binding motif single stranded interacting protein 3)
- RPLP1 (ribosomal protein lateral stalk subunit P1)
- PALLD (palladin, cytoskeletal associated protein)
- TGFBI (transforming growth factor beta induced)
- TMEM123 (transmembrane protein 123)
- HLA-A (major histocompatibility complex, class I, A)
- ERBIN (erbb2 interacting protein)
- SERPINE1 (serpin family E member 1)
- SMAD2 (SMAD family member 2)
- IGF2BP2 (insulin like growth factor 2 mRNA binding protein 2)
- POTEF (POTE ankyrin domain family member F)
- PRR16 (proline rich 16)
- LOX (lysyl oxidase)
- TFPI (tissue factor pathway inhibitor)
- NFAT5 (nuclear factor of activated T cells 5)
- WAC (WW domain containing adaptor with coiled-coil)
- RPL35A (ribosomal protein L35a)
- PTBP3 (polypyrimidine tract binding protein 3)
- ZMIZ1 (zinc finger MIZ-type containing 1)
- ZFAND3 (zinc finger AN1-type containing 3)
- HLA-B (major histocompatibility complex, class I, B)
- RPL9 (ribosomal protein L9)
- FNDC3B (fibronectin type III domain containing 3B)
- SMURF2 (SMAD specific E3 ubiquitin protein ligase 2)
- EGR1 (early growth response 1)
- TFG (trafficking from ER to golgi regulator)
- NFKBIZ (NFKB inhibitor zeta)
- MAP3K2 (mitogen-activated protein kinase kinase kinase 2)
- ANXA2 (annexin A2)
- NABP1 (nucleic acid binding protein 1)
- GPC6 (glypican 6)
- RHOBTB3 (Rho related BTB domain containing 3)
- DDX17 (DEAD-box helicase 17)
- DLG1 (discs large MAGUK scaffold protein 1)
- TANC2 (tetratricopeptide repeat, ankyrin repeat and coiled-coil containing 2)
- GNB1 (G protein subunit beta 1)
- TMEM178B (transmembrane protein 178B)
- RPS8 (ribosomal protein S8)
- RPL39 (ribosomal protein L39)
- TMSB10 (thymosin beta 10)
- MEF2A (myocyte enhancer factor 2A)
- MAP1B (microtubule associated protein 1B)
- IMMP2L (inner mitochondrial membrane peptidase subunit 2)
- SLC8A1 (solute carrier family 8 member A1)
- UGCG (UDP-glucose ceramide glucosyltransferase)
- DNAJC1 (DnaJ heat shock protein family (Hsp40) member C1)
- B2M (beta-2-microglobulin)
- RPL30 (ribosomal protein L30)
- SLC4A7 (solute carrier family 4 member 7)
- JAK2 (Janus kinase 2)
- LOC112694756 (uncharaterized LOC112694756)
- ITGA3 (integrin subunit alpha 3)
- RBCK1 (RANBP2-type and C3HC4-type zinc finger containing 1)
- RAI14 (retinoic acid induced 14)
- CCNL1 (cyclin L1)
- ADAM12 (ADAM metallopeptidase domain 12)
- PDE10A (phosphodiesterase 10A)
- PNISR (PNN interacting serine and arginine rich protein)
- PICALM (phosphatidylinositol binding clathrin assembly protein)
- ETS1 (ETS proto-oncogene 1, transcription factor)
- SEC24D (SEC24 homolog D, COPII component)
- VMP1 (vacuole membrane protein 1)
- CRY1 (cryptochrome circadian regulator 1)
- NTN4 (netrin 4)
- NT5C2 (5'-nucleotidase, cytosolic II)
- PSMA7 (proteasome 20S subunit alpha 7)
- SEMA5A (semaphorin 5A)
- ENO2 (enolase 2)
- PFN1 (profilin 1)
- TOP1 (DNA topoisomerase I)
- PLSCR1 (phospholipid scramblase 1)
- TPM1 (tropomyosin 1)
- RPS24 (ribosomal protein S24)
- HELZ (helicase with zinc finger)

Gene list: Uridine_SNU-423
Uridine perturbation in SNU-423 cell line (Tahoe Therapeutics)
